# CPC014 A549 24H-vorinostat-10.0

Organism: Homo sapiens
Source: Enrichr library LINCS L1000 Chem Pert
Set type: genes differentially expressed after treatment with a drug or compound
Resource: https://clue.io/

Up-regulated or higher (107):
ALDH1B1, AP3D1, APBB2, ASMTL, ATP6V0E1, ATXN2L, B9D2, BAIAP2, BCL7C, BHMT2, BTN3A2, C1orf116, C9ORF38, CA5BP1, CACNA1D, CCKBR, CCNA1, CCNA2, CCND2, CCP110, CDKN2A, CFDP1, CHRD, CLASP2, COCH,
COL1A1, COL6A3, CRH, CRISP1, DNM1L, DR1, DSG2, DST, DYRK2, EDA, EDA2R, EDEM1, EHD2, EI24, ELP4, FBXO24, FRS2, FYN, GHR, GNL3L, GOLGA1, GRK6, GSC2, GTPBP3, H2BC4,
HEG1, HMGXB4, HNRNPA3, HTR5A, HUS1, IL16, JUN, KCND2, KCNK10, KCNMA1, KIAA0753, LMO4, LSM14A, MAP2K2, MAP3K4, MEIS3P1, MFF, MPC2, MSX1, MT1G, MTMR7, MYNN, NBR1, NCR3, NOTCH1,
NPY, NRSN2, NRXN2, ODR4, OLFML2B, P4HA2, PAGR1, PBX1, PKLR, PLEKHM1, PLPBP, PMEPA1, PNP, PPP1R17, PRPF4, PTMA, PTPN12, RAB3GAP2, RGS5, RMC1, SEPTIN6, SLC17A7, TCF20, TCP11L1, TDRD3,
TJP1, TNFRSF11B, TRIM2, UBR7, VCAM1, WNT7A, WSB2

Down-regulated or lower (177):
AAK1, AASDHPPT, AASS, ACSL5, ACTB, ACTL8, ACTN4, ACVR1, ADCY1, ADGRB1, ADGRB3, ADGRE3, AIMP2, AKR7A3, ALX3, AMACR, AMD1, AMIGO2, ANKRD12, APEX1, ARAP2, ARHGAP25, ARHGAP32, ARHGAP33, ASCL1,
ASMT, ATF4, ATP2A3, ATP6V0C, ATP6V1D, ATP8B2, AURKA, B3GALT1, BAHD1, BCKDK, BCL10, BCLAF1, BCR, BHLHE40, BICD2, BIN1, BLCAP, BLK, BMP4, C6orf62, CACNA1I, CACNB1, CAND1, CAND2, CAPN1,
CASKIN2, CASP10, CCL5, CD81, CD8B, CDHR1, CDKN1C, CDY1, CEP135, CEP83, CES3, CFLAR, CHD3, CHD9, CHRNA4, CLEC7A, CLN3, COL10A1, COL11A1, COL8A1, COX7A2, CRB1, CREB1, CRNN, CRY2,
CRYBB1, CSNK1G1, CTNND1, CYB5B, CYP1A1, DAXX, DCAF11, DEGS1, DHRS2, DIAPH1, DIRAS3, DKK3, DNAJC4, DNAJC9, DNTTIP2, DPYD, DSP, DUSP3, EHD1, EHMT1, EIF1AX, EIF4A1, EIF5A, ELK4, EMX1,
EP300, EPB41L2, ERLIN1, FAM120A, FBXO11, FDFT1, FLOT1, FMO2, FOSL1, FOXD2, FPGT, FUBP1, GABRA4, GABRR2, GAPDH, GATA3, GCAT, GFI1B, GHITM, GM2A, GMIP, GPAA1, GPRASP3, HADH, HBB,
HEG1, HFE, HHEX, IPO9, IRF5, JMJD6, JPT2, LAMB4, LINC00574, LINC01565, LOC1720, LRP10, MTCL1, MTDH, MYL9, MYO1F, NOSIP, NRIP3, NRP2, OGT, PIGB, PIGH, POLD4, POP4, PPP1CA,
PPP2R5D, PRR15L, PSMC6, PUS7L, PVRIG, RAB21, RBM6, SCAND1, SGF29, SH3BP5, SHB, SIRT5, SLC25A16, SLC25A46, STAT5B, STX1A, TMCO1, TMEM243, TMEM258, TPK1, TSSK2, UBE2L6, USP14, VPS72, ZDHHC6,
ZMIZ1, ZNF10
